CA-074
Homo sapiens, Harmonizome dataset DeepCoverMOA Drug Mechanisms of Action

Link: https://pubchem.ncbi.nlm.nih.gov/compound/9821383
Set type: drug perturbation
Association: gene-small molecule associations by differential expression of gene following small molecule perturbation
Measurement: protein expression by mass spectrometry

High expression (100):
KLHL23, CELSR3, LRP5, TTN, ARHGAP22, SBSN, REV3L, PAH, ETV6, ZNF362, KDM6B, RNF6, SERPINE1, RITA1, ASB7, ZNF33A, SOX6, BRF2, TIMP3, CRTC3, TSNARE1, NFIB, KLK6, TBC1D2B, FLII,
LDAF1, LOXL2, CEP89, CHST12, ANKRD16, RCHY1, RNF113A, HAL, VCF1, IGF1R, ARHGAP44, MKRN3, SH2B2, ABHD13, CDA, ADM, SLC61A1, SS18L1, PTPRB, ZMYM5, HHEX, SDHAF3, MTHFR, RUNX2, GABPB1,
USP31, RAPGEF5, ARL6IP6, DZIP3, MSL3B, CADPS2, FASTK, CHURC1, HNRNPU, EPDR1, NDFIP2, DMTF1, PPP1R11, ZBTB33, KLC1, SNAPC3, CTSB, PIGH, DENND5A, MRPL20, CTSH, CDC34, ENO1, BCOR, CNTRL,
UQCRH, RNF187, WHR1, CHTF8, MMP14, CTSV, LRP6, DKK1, ZFP1, METAP1D, BIN1, SLC30A1, GOLGA1, KBTBD11, PPP1R15B, IGFBP5, NEMP1, LAPTM4A, AZGP1, MT1F, BCL6, IRAK2, FGD6, AMOTL2, NUDT8

Low expression (99):
- ZFP37 (ZFP37 zinc finger protein)
- SRD5A3 (steroid 5 alpha-reductase 3)
- ABCD1 (ATP binding cassette subfamily D member 1)
- TMEM260 (transmembrane protein 260)
- TTC21B (tetratricopeptide repeat domain 21B)
- ATXN7L3 (ataxin 7 like 3)
- FLCN (folliculin)
- CBARP (CACN subunit beta associated regulatory protein)
- CD82 (CD82 molecule)
- SPHK2 (sphingosine kinase 2)
- ARG2 (arginase 2)
- CASZ1 (castor zinc finger 1)
- TMEM208 (transmembrane protein 208)
- JMJD4 (jumonji domain containing 4)
- HBA1 (hemoglobin subunit alpha 1)
- UBIAD1 (UbiA prenyltransferase domain containing 1)
- SCYL3 (SCY1 like pseudokinase 3)
- ZNF282 (zinc finger protein 282)
- ACTN3 (actinin alpha 3)
- ZNF496 (zinc finger protein 496)
- MAN2C1 (mannosidase alpha class 2C member 1)
- ADSS1 (adenylosuccinate synthase 1)
- FBXL20 (F-box and leucine rich repeat protein 20)
- KPTN (kaptin, actin binding protein)
- SYBU (syntabulin)
- LRRK2 (leucine rich repeat kinase 2)
- CNIH4 (cornichon family member 4)
- ZCCHC24 (zinc finger CCHC-type containing 24)
- ONECUT3 (one cut homeobox 3)
- SCNN1A (sodium channel epithelial 1 subunit alpha)
- REX1BD (required for excision 1-B domain containing)
- SLC38A12 (solute carrier family 38 member 12)
- HSH2D (hematopoietic SH2 domain containing)
- CABLES2 (Cdk5 and Abl enzyme substrate 2)
- ZDHHC12 (zDHHC palmitoyltransferase 12)
- TRAPPC6B (trafficking protein particle complex subunit 6B)
- PTPN18 (protein tyrosine phosphatase non-receptor type 18)
- ULK1 (unc-51 like autophagy activating kinase 1)
- NTAQ1 (N-terminal glutamine amidase 1)
- MIPOL1 (mirror-image polydactyly 1)
- SNAP91 (synaptosome associated protein 91)
- TMEM51 (transmembrane protein 51)
- CYP1A1 (cytochrome P450 family 1 subfamily A member 1)
- TMOD2 (tropomodulin 2)
- PTMA (prothymosin alpha)
- JPT1 (Jupiter microtubule associated homolog 1)
- CLDND1 (claudin domain containing 1)
- OIP5 (Opa interacting protein 5)
- CROCC2 (ciliary rootlet coiled-coil, rootletin family member 2)
- BPNT2 (3'(2'), 5'-bisphosphate nucleotidase 2)
- HSPA1L (heat shock protein family A (Hsp70) member 1 like)
- PLEKHA8 (pleckstrin homology domain containing A8)
- ASTE1 (asteroid structure-specific endonuclease 1)
- PARPBP (PARP1 binding protein)
- VPS13D (vacuolar protein sorting 13 homolog D)
- ATP9B (ATPase phospholipid transporting 9B)
- SIAH1 (siah E3 ubiquitin protein ligase 1)
- SLC27A3 (solute carrier family 27 member 3)
- ARL13B (ARF like GTPase 13B)
- SMIM26 (small integral membrane protein 26)
- LARGE2 (LARGE xylosyl- and glucuronyltransferase 2)
- ALG13 (ALG13 UDP-N-acetylglucosaminyltransferase subunit)
- MADD (MAP kinase activating death domain)
- PRMT6 (protein arginine methyltransferase 6)
- FCHO1 (FCH and mu domain containing endocytic adaptor 1)
- SLC12A8 (solute carrier family 12 member 8)
- CUX2 (cut like homeobox 2)
- TMPPE (transmembrane protein with metallophosphoesterase domain)
- PKLR (pyruvate kinase L/R)
- KDELR3 (KDEL endoplasmic reticulum protein retention receptor 3)
- BRSK1 (BR serine/threonine kinase 1)
- TMEM161A (transmembrane protein 161A)
- MSMO1 (methylsterol monooxygenase 1)
- ZNF280B (zinc finger protein 280B)
- MKRN4P (makorin ring finger protein 4, pseudogene)
- HOXB9 (homeobox B9)
- PAQR7 (progestin and adipoQ receptor family member 7)
- NOC4L (nucleolar complex associated 4 homolog)
- ARID3B (AT-rich interaction domain 3B)
- INPP5K (inositol polyphosphate-5-phosphatase K)
- CRYL1 (crystallin lambda 1)
- DAD1 (defender against cell death 1)
- SGCB (sarcoglycan beta)
- JRKL (JRK like)
- ATE1 (arginyltransferase 1)
- DSCAML1 (DS cell adhesion molecule like 1)
- DFFB (DNA fragmentation factor subunit beta)
- OASL (2'-5'-oligoadenylate synthetase like)
- SIGMAR1 (sigma receptor chaperone 1)
- FAM171B (family with sequence similarity 171 member B)
- GABPB2 (GA binding protein transcription factor subunit beta 2)
- SLX4 (SLX4 structure-specific endonuclease subunit)
- PPP1R2 (protein phosphatase 1 regulatory inhibitor subunit 2)
- CDCA3 (cell division cycle associated 3)
- ASAP3 (ArfGAP with SH3 domain, ankyrin repeat and PH domain 3)
- BCDIN3D (BCDIN3 domain containing RNA methyltransferase)
- MRPL55 (mitochondrial ribosomal protein L55)
- PIK3CD (phosphatidylinositol-4,5-bisphosphate 3-kinase catalytic subunit delta)
- ST6GALNAC4 (ST6 N-acetylgalactosaminide alpha-2,6-sialyltransferase 4)
